Organism: Homo sapiens
Source: Harmonizome dataset CMAP Signatures of Differentially Expressed Genes for Small Molecules
Set type: small molecule perturbation
Association: gene-small molecule associations by differential expression of gene following small molecule perturbation
Measurement: gene expression by microarray

Increased expression (99):
- ABCG4 (ATP binding cassette subfamily G member 4)
- AP1S1 (adaptor related protein complex 1 subunit sigma 1)
- ARVCF (ARVCF delta catenin family member)
- ATN1 (atrophin 1)
- BRF1 (BRF1 general transcription factor IIIB subunit)
- C19orf73 (chromosome 19 open reading frame 73)
- CAMK2B (calcium/calmodulin dependent protein kinase II beta)
- CD1E (CD1e molecule)
- CD300C (CD300c molecule)
- CDC42BPA (CDC42 binding protein kinase alpha)
- CDK13 (cyclin dependent kinase 13)
- CDK18 (cyclin dependent kinase 18)
- CFAP410 (cilia and flagella associated protein 410)
- CLCA1 (chloride channel accessory 1)
- CPA4 (carboxypeptidase A4)
- CST4 (cystatin S)
- CSTF2T (cleavage stimulation factor subunit 2 tau variant)
- DNAH7 (dynein axonemal heavy chain 7)
- DTX3 (deltex E3 ubiquitin ligase 3)
- DYRK1A (dual specificity tyrosine phosphorylation regulated kinase 1A)
- ERBB2 (erb-b2 receptor tyrosine kinase 2)
- ETV7 (ETS variant transcription factor 7)
- EYA4 (EYA transcriptional coactivator and phosphatase 4)
- FBLN1 (fibulin 1)
- FMO5 (flavin containing dimethylaniline monoxygenase 5)
- FRMD8 (FERM domain containing 8)
- GAD2 (glutamate decarboxylase 2)
- GK (glycerol kinase)
- GP2 (glycoprotein 2)
- GP6 (glycoprotein VI platelet)
- GRM1 (glutamate metabotropic receptor 1)
- GUCA1A (guanylate cyclase activator 1A)
- GVINP1 (GTPase, very large interferon inducible pseudogene 1)
- HERC3 (HECT and RLD domain containing E3 ubiquitin protein ligase 3)
- HIRA (histone cell cycle regulator)
- HLA-DPA1 (major histocompatibility complex, class II, DP alpha 1)
- HRH4 (histamine receptor H4)
- IFIT1 (interferon induced protein with tetratricopeptide repeats 1)
- IFT54 (intraflagellar transport 54)
- IZUMO4 (IZUMO family member 4)
- KCNIP1 (potassium voltage-gated channel interacting protein 1)
- KCNJ5 (potassium inwardly rectifying channel subfamily J member 5)
- LAT2 (linker for activation of T cells family member 2)
- LDHB (lactate dehydrogenase B)
- LIMK1 (LIM domain kinase 1)
- LMF2 (lipase maturation factor 2)
- LMNB1 (lamin B1)
- LOC100127972
- LRCH4 (leucine rich repeats and calponin homology domain containing 4)
- LSP1 (lymphocyte specific protein 1)
- LTC4S (leukotriene C4 synthase)
- LY9 (lymphocyte antigen 9)
- MAN1C1 (mannosidase alpha class 1C member 1)
- MCAM (melanoma cell adhesion molecule)
- MED1 (mediator complex subunit 1)
- MGAT3 (beta-1,4-mannosyl-glycoprotein 4-beta-N-acetylglucosaminyltransferase)
- MUC3B (mucin 3B, cell surface associated)
- NHERF2 (NHERF family PDZ scaffold protein 2)
- NPAS2 (neuronal PAS domain protein 2)
- NUDCD3 (NudC domain containing 3)
- NUP188 (nucleoporin 188)
- OAS1 (2'-5'-oligoadenylate synthetase 1)
- OR52A1 (olfactory receptor family 52 subfamily A member 1)
- PCBP3 (poly(rC) binding protein 3)
- PCDHGA8 (protocadherin gamma subfamily A, 8)
- PIK3IP1 (phosphoinositide-3-kinase interacting protein 1)
- PIP5K1A (phosphatidylinositol-4-phosphate 5-kinase type 1 alpha)
- PKP1 (plakophilin 1)
- PLAAT4 (phospholipase A and acyltransferase 4)
- PLXNA2 (plexin A2)
- PPP2R1B (protein phosphatase 2 scaffold subunit Abeta)
- PPP3R1 (protein phosphatase 3 regulatory subunit B, alpha)
- PXDC1 (PX domain containing 1)
- RABEP2 (rabaptin, RAB GTPase binding effector protein 2)
- RAD52 (RAD52 DNA repair protein)
- RTEL1 (regulator of telomere elongation helicase 1)
- RYR1 (ryanodine receptor 1)
- SERHL2 (serine hydrolase like 2)
- SGK2 (serum/glucocorticoid regulated kinase 2)
- SKP2 (S-phase kinase associated protein 2)
- SPOCK2 (SPARC (osteonectin), cwcv and kazal like domains proteoglycan 2)
- SPOCK3 (SPARC (osteonectin), cwcv and kazal like domains proteoglycan 3)
- SYNE1 (spectrin repeat containing nuclear envelope protein 1)
- TAGLN3 (transgelin 3)
- TBX3 (T-box transcription factor 3)
- TBXA2R (thromboxane A2 receptor)
- TFCP2 (transcription factor CP2)
- TM4SF1 (transmembrane 4 L six family member 1)
- TNFRSF25 (TNF receptor superfamily member 25)
- TNFRSF9 (TNF receptor superfamily member 9)
- TREM1 (triggering receptor expressed on myeloid cells 1)
- TRIM10 (tripartite motif containing 10)
- TRPM1 (transient receptor potential cation channel subfamily M member 1)
- UGT8 (UDP glycosyltransferase 8)
- XAF1 (XIAP associated factor 1)
- XYLB (xylulokinase)
- ZER1 (zyg-11 related cell cycle regulator)
- ZFP64 (ZFP64 zinc finger protein)
- ZNF175 (zinc finger protein 175)

Decreased expression (98):
- NPTX1 (neuronal pentraxin 1)
- PDK4 (pyruvate dehydrogenase kinase 4)
- ELSPBP1 (epididymal sperm binding protein 1)
- NT5E (5'-nucleotidase ecto)
- PCDHA6 (protocadherin alpha 6)
- EPHX2 (epoxide hydrolase 2)
- ISL1 (ISL LIM homeobox 1)
- WFDC2 (WAP four-disulfide core domain 2)
- TPSG1 (tryptase gamma 1)
- MICALL2 (MICAL like 2)
- IL12RB1 (interleukin 12 receptor subunit beta 1)
- OSGIN1 (oxidative stress induced growth inhibitor 1)
- BLNK (B cell linker)
- DRD1 (dopamine receptor D1)
- NDE1 (nudE neurodevelopment protein 1)
- DNAJC28 (DnaJ heat shock protein family (Hsp40) member C28)
- POU3F2 (POU class 3 homeobox 2)
- DAGLA (diacylglycerol lipase alpha)
- OTUB2 (OTU deubiquitinase, ubiquitin aldehyde binding 2)
- EXOC6B (exocyst complex component 6B)
- TM4SF5 (transmembrane 4 L six family member 5)
- TLR2 (toll like receptor 2)
- HTR1F (5-hydroxytryptamine receptor 1F)
- HCN4 (hyperpolarization activated cyclic nucleotide gated potassium channel 4)
- PGGHG (protein-glucosylgalactosylhydroxylysine glucosidase)
- SLC67A1-AS (SLC67A1 antisense RNA)
- TTLL1 (TTL family tubulin polyglutamylase complex subunit L1)
- ASPHD1 (aspartate beta-hydroxylase domain containing 1)
- ANKFY1 (ankyrin repeat and FYVE domain containing 1)
- ANKRD2 (ankyrin repeat domain 2)
- PDE8B (phosphodiesterase 8B)
- ICAM4 (intercellular adhesion molecule 4 (Landsteiner-Wiener blood group))
- BIRC7 (baculoviral IAP repeat containing 7)
- H4C1 (H4 clustered histone 1)
- ADGRE5 (adhesion G protein-coupled receptor E5)
- DNASE1L2 (deoxyribonuclease 1 like 2)
- GALNT12 (polypeptide N-acetylgalactosaminyltransferase 12)
- SAYSD1 (SAYSVFN motif domain containing 1)
- ACTL8 (actin like 8)
- RAB40C (RAB40C, member RAS oncogene family)
- CALML5 (calmodulin like 5)
- ATG16L1 (autophagy related 16 like 1)
- LOC729164
- ITM2C (integral membrane protein 2C)
- PODNL1 (podocan like 1)
- SCARA3 (scavenger receptor class A member 3)
- ETV6 (ETS variant transcription factor 6)
- CAMK1D (calcium/calmodulin dependent protein kinase ID)
- RND1 (Rho family GTPase 1)
- USP27X (ubiquitin specific peptidase 27 X-linked)
- SKI (SKI proto-oncogene)
- CSTA (cystatin A)
- TFF2 (trefoil factor 2)
- GIT1 (GIT ArfGAP 1)
- FAM184A (family with sequence similarity 184 member A)
- DNMT3A (DNA methyltransferase 3 alpha)
- PHF14 (PHD finger protein 14)
- DAAM2 (dishevelled associated activator of morphogenesis 2)
- GPR39 (G protein-coupled receptor 39)
- DDX51 (DEAD-box helicase 51)
- THAP9 (THAP domain containing 9)
- JHY (junctional cadherin complex regulator)
- LMTK1 (lemur tail kinase 1)
- UPK2 (uroplakin 2)
- EFNA3 (ephrin A3)
- OLFML2A (olfactomedin like 2A)
- DBF4B (DBF4B-CDC7 kinase regulatory subunit)
- COL5A2 (collagen type V alpha 2 chain)
- H2AC15 (H2A clustered histone 15)
- NOL12 (nucleolar protein 12)
- TENT5C (terminal nucleotidyltransferase 5C)
- BCO1 (beta-carotene oxygenase 1)
- CNTFR (ciliary neurotrophic factor receptor)
- MMP3 (matrix metallopeptidase 3)
- TSNAXIP1 (translin associated factor X interacting protein 1)
- STEAP1 (STEAP family member 1)
- ENTPD5 (ectonucleoside triphosphate diphosphohydrolase 5)
- TUBA4B (tubulin alpha 4b)
- CLDN1 (claudin 1)
- TOP6BL (TOP6B like initiator of meiotic double strand breaks)
- MFAP2 (microfibril associated protein 2)
- HOXC10 (homeobox C10)
- KANSL1L (KAT8 regulatory NSL complex subunit 1 like)
- ZC2HC1C (zinc finger C2HC-type containing 1C)
- SERPINE2 (serpin family E member 2)
- LGALS9 (galectin 9)
- THBS3 (thrombospondin 3)
- CLBA1 (clathrin binding box of aftiphilin containing 1)
- RFPL1S (RFPL1 antisense RNA 1)
- ARHGDIB (Rho GDP dissociation inhibitor beta)
- CFHR4 (complement factor H related 4)
- MED31 (mediator complex subunit 31)
- MAP2 (microtubule associated protein 2)
- GPRC5D (G protein-coupled receptor class C group 5 member D)
- DNAJA4 (DnaJ heat shock protein family (Hsp40) member A4)
- CAPN5 (calpain 5)
- TM4SF4 (transmembrane 4 L six family member 4)
- GNG4 (G protein subunit gamma 4)

Gene list: lithocholic acid-4373
